Gene set: CPC007 A549 6H-ncgc00183691-01-10.0
Species: Homo sapiens
Database: Enrichr library LINCS L1000 Chem Pert
Set type: genes differentially expressed after treatment with a drug or compound
Resource: https://clue.io/

Up-regulated or higher (50):
- AASS (aminoadipate-semialdehyde synthase)
- ABCA4 (ATP binding cassette subfamily A member 4)
- ABCC8 (ATP binding cassette subfamily C member 8)
- ADAM17 (ADAM metallopeptidase domain 17)
- ADGRB1 (adhesion G protein-coupled receptor B1)
- ADH5 (alcohol dehydrogenase 5 (class III), chi polypeptide)
- AMDHD2 (amidohydrolase domain containing 2)
- APIP (APAF1 interacting protein)
- ARL3 (ARF like GTPase 3)
- BAHD1 (bromo adjacent homology domain containing 1)
- BCL2 (BCL2 apoptosis regulator)
- BEX4 (brain expressed X-linked 4)
- BICC1 (BicC family RNA binding protein 1)
- BIRC2 (baculoviral IAP repeat containing 2)
- BRAP (BRCA1 associated protein)
- CD55 (CD55 molecule (Cromer blood group))
- COPZ2 (coat protein complex I subunit zeta 2)
- EDA2R (ectodysplasin A2 receptor)
- EPHB1 (EPH receptor B1)
- ERAL1 (Era like 12S mitochondrial rRNA chaperone 1)
- GADD45B (growth arrest and DNA damage inducible beta)
- GHR (growth hormone receptor)
- GRN (granulin precursor)
- GTF2H3 (general transcription factor IIH subunit 3)
- HADHB (hydroxyacyl-CoA dehydrogenase trifunctional multienzyme complex subunit beta)
- ITGB4 (integrin subunit beta 4)
- LAMB4 (laminin subunit beta 4)
- NMT1 (N-myristoyltransferase 1)
- OGFRL1 (opioid growth factor receptor like 1)
- OPRM1 (opioid receptor mu 1)
- PLXDC1 (plexin domain containing 1)
- PLXNA1 (plexin A1)
- PPARG (peroxisome proliferator activated receptor gamma)
- PRX (periaxin)
- PTPN21 (protein tyrosine phosphatase non-receptor type 21)
- RFPL2 (ret finger protein like 2)
- RNH1 (ribonuclease/angiogenin inhibitor 1)
- RPL18 (ribosomal protein L18)
- RREB1 (ras responsive element binding protein 1)
- SLC3A2 (solute carrier family 3 member 2)
- SOD2 (superoxide dismutase 2)
- SOX11 (SRY-box transcription factor 11)
- SPINK2 (serine peptidase inhibitor Kazal type 2)
- STIMATE (STIM activating enhancer)
- SUGCT (succinyl-CoA:glutarate-CoA transferase)
- TCP11L1 (t-complex 11 like 1)
- TLCD3A (TLC domain containing 3A)
- TMT1A (thiol methyltransferase 1A)
- TNFRSF11B (TNF receptor superfamily member 11b)
- WBP1L (WW domain binding protein 1 like)

Down-regulated or lower (38):
ABCE1, AMPH, ANGEL2, ARHGAP32, ARHGAP33, ATP2B1, ATXN1, AVEN, BAHCC1, BTF3P11, CLEC7A, CYLD, EIF5A, FN1, GNPAT, HBB, IFT74, IGLV6-57, IL22RA1, KIF18B, KLHL26, MAB21L1, NOX4, OAZ2, OR7A5,
PGGT1B, PRKCI, PVR, RFC5, RRAGA, RTN3, SDHB, SPR, STAMBP, TCF12, TJP3, TNK2, ZNF821
